CPD002 MCF7 24H-hydroxychloroquine sulfate-10.0
Homo sapiens, Enrichr library LINCS L1000 Chem Pert

Set type: genes differentially expressed after treatment with a drug or compound
Resource: https://clue.io/

Up-regulated or higher (42):
KLK13, DPF2, ID4, CHAC1, PRY, AKIRIN2-AS1, BCKDHB, IGFALS, PHC1, KIF22, KAT7, ECPAS, LMX1B, ZNF132, KIAA0509, INO80B, SPICE1, CRELD2, MVB12B, HAX1, HUS1, PRPF18, LILRA5, PTPRO, KARS1,
KHDRBS3, SPATA6, MRPL15, NPRL3, UTP25, KCNN4, KNG1, SEC63, CXCR5, PLXNB2, NTRK2, IPO7, KIAA0319L, ID3, MARS1, IPPK, IFT74

Down-regulated or lower (51):
- COG7 (component of oligomeric golgi complex 7)
- HLF (HLF transcription factor, PAR bZIP family member)
- CD207 (CD207 molecule)
- C6orf62 (chromosome 6 open reading frame 62)
- EPB41L1 (erythrocyte membrane protein band 4.1 like 1)
- LSR (lipolysis stimulated lipoprotein receptor)
- HLTF (helicase like transcription factor)
- BTD (biotinidase)
- SKIC2 (SKI2 subunit of superkiller complex)
- GNA11 (G protein subunit alpha 11)
- CXCR3 (C-X-C motif chemokine receptor 3)
- MLLT11 (MLLT11 transcription factor 7 cofactor)
- RAI14 (retinoic acid induced 14)
- CRBN (cereblon)
- CCHCR1 (coiled-coil alpha-helical rod protein 1)
- BBX (BBX high mobility group box domain containing)
- DRD1 (dopamine receptor D1)
- B3GALT4 (beta-1,3-galactosyltransferase 4)
- CILP (cartilage intermediate layer protein)
- CIRBP (cold inducible RNA binding protein)
- RETREG2 (reticulophagy regulator family member 2)
- CREB3L1 (cAMP responsive element binding protein 3 like 1)
- CDK19 (cyclin dependent kinase 19)
- ADRB2 (adrenoceptor beta 2)
- TMCO1 (transmembrane and coiled-coil domains 1)
- GJB3 (gap junction protein beta 3)
- AAK1 (AP2 associated kinase 1)
- H2AC11 (H2A clustered histone 11)
- AP3S2 (adaptor related protein complex 3 subunit sigma 2)
- CCNC (cyclin C)
- AKT3 (AKT serine/threonine kinase 3)
- ARRB2 (arrestin beta 2)
- DNTTIP2 (deoxynucleotidyltransferase terminal interacting protein 2)
- H4C4 (H4 clustered histone 4)
- CREB1 (cAMP responsive element binding protein 1)
- CCKAR (cholecystokinin A receptor)
- NPEPL1 (aminopeptidase like 1)
- CALM1 (calmodulin 1)
- CASP2 (caspase 2)
- ERAP1 (endoplasmic reticulum aminopeptidase 1)
- HSPA1A (heat shock protein family A (Hsp70) member 1A)
- CIB2 (calcium and integrin binding family member 2)
- FASTKD2 (FASTK mitochondrial RNA regulator 2)
- USP14 (ubiquitin specific peptidase 14)
- SLC25A46 (solute carrier family 25 member 46)
- CASKIN2 (CASK interacting protein 2)
- CD40 (CD40 molecule)
- CHD7 (chromodomain helicase DNA binding protein 7)
- ENPP1 (ectonucleotide pyrophosphatase/phosphodiesterase 1)
- ITCH (itchy E3 ubiquitin protein ligase)
- POLE2 (DNA polymerase epsilon 2, accessory subunit)
